# Diammonium Glycyrrhizinate_LoVo

Organism: Homo sapiens
Source: Harmonizome dataset Tahoe Therapeutics Tahoe 100M Perturbation Atlas
Set type: drug perturbation
Association: gene-drug perturbation associations by differential expression of gene following drug perturbation
Measurement: gene expression by RNA-seq

Diammonium Glycyrrhizinate perturbation in LoVo cell line (Tahoe Therapeutics)

Increased expression (100):
RPS12, RACK1, RPL4, RPL23, RPL26, RPS3, RPS19, RPL3, RPL11, MDM2, RPL13A, RPL36, RPS17, RPS27, RPL37A, RPL37, EEF2, LAMB3, S100P, RPL12, RRBP1, HSPA8, NACA, RPL30, RPL18,
ERO1A, EZR, RPL7, LOC112694756, RPLP1, RPL17-C18orf32, RPS2, FTL, MT2A, RPS8, EEF1A1, NDRG1, SRRM2, RPL21, RPL14, RPS4X, RPS15A, HNRNPH1, PPP1R15A, EPCAM, DDIT4, KIF5B, PGK1, RPL31, MYH9,
FAT1, GDF15, RPS7, DSPP, CSDE1, GFPT1, RPL41, RPL27, TMSB10, RPL36AL, COX6C, RPS14, LOC102724023, UGT1A6, TPI1, TSPAN8, HSPA5, HLA-C, ARCN1, TRIM31, UBB, PLEC, RPL19, SHROOM3, YBX1,
RPL35, ARRDC3, YBX3, ESYT2, PAG1, AFDN, KLF5, EMP1, KLF6, TTC3, LDHA, TAF7, TMEM45B, PJA2, NOP53, GARS1, TNIP1, ARHGAP5, RPL9, CD46, CLINT1, CIB1, ASS1, BHLHE40, ABHD17C

Decreased expression (100):
GAPDH PDE4D TPT1 CD55 IL1RAPL1 POTEF PABPC1 EPS8 LMO7 MYO1E UBC THSD4 AKAP13 RPS27A FBXO11 IMMP2L LRRFIP1 PCBP2 ITGA2 ACTG1 RPS6KA5 FRMD5 ZSWIM6 CTNNA1 GMDS
GPRC5A PTPRK RPS23 TBC1D8 PELI1 CUX1 PHLDA1 PPP3CA SP100 ARIH1 MCU RPS21 JMJD1C RBM25 SLC12A2 PERP SLC38A2 LRBA UBE2H PATJ CALB1 FNDC3B CATSPERB LPP RAB7A
PDLIM5 P3H2 RPLP2 RCOR1 ATP5F1B FOXO1 KRT8 DIAPH1 RPS24 PSD3 RIGI MSI2 RPS25 ZCCHC7 RABGAP1L NPSR1 UBE2E2 TCF12 DOCK5 FAF1 DSG3 SFPQ MED13L FER INTS6
RIMKLB F3 MX1 VTI1A RAP1B ANKRD17 STAT1 SVIL AOPEP AGAP1 ASPH EXOC4 ACTN4 COG5 PTPRB N4BP2L2 DLG1 PTPRR RABGEF1 SH3D19 FUS ERBIN TUBA1B ERC1 PLSCR1
